# APTO-253_LOX-IMVI

Organism: Homo sapiens
Source: Harmonizome dataset Tahoe Therapeutics Tahoe 100M Perturbation Atlas
Set type: drug perturbation
Association: gene-drug perturbation associations by differential expression of gene following drug perturbation
Measurement: gene expression by RNA-seq

APTO-253 perturbation in LOX-IMVI cell line (Tahoe Therapeutics)

Increased expression (100):
MSN, POTEF, EEF1A1, SMAD3, EEF2, NALF1, NEDD4L, PCBP2, PKM, RPL3, NDRG1, TXNIP, MYH9, DPYD, FTL, CD44, HNRNPA1, LPP, DDAH1, NLGN1, CCN2, MCL1, MAP1B, MAML2, EIF4G2,
PHLDA1, TMPRSS15, CHST11, PPP3CA, FLNA, EGR1, RFX3, PCDH11X, ETV6, ZSWIM6, FRMD6, RPL21, ATXN1, NEGR1, ARL15, PTPRG, FGF5, STAT1, DISC1, NCOR2, NOTCH2, SERPINE1, PLCB1, FOSL1, SPARC,
TOP2A, SHC1, EIF4B, GLIS3, IMMP2L, EXOC6B, APLP2, BRD2, KLF7, FNDC3B, FTH1, UAP1, HSPA8, KLF12, RIMS2, VPS13B, PTBP3, BCKDHB, KMT2D, CEP112, EIF5, HSP90AA1, ARID1B, AXL, CNTLN,
AP2M1, ADGRB3, PPFIBP1, MYL6, PARVA, ALCAM, ITGA6, RABGAP1L, WWOX, LINGO2, ASXL2, SIPA1L1, TPM3, ANTXR1, TRAPPC9, NRP2, FBXL17, MAP4K4, SLC2A3, TMBIM6, MICAL2, STAU2, FOS, BDNF, PAX3

Decreased expression (100):
- VIM (vimentin)
- HSP90B1 (heat shock protein 90 beta family member 1)
- DTNA (dystrobrevin alpha)
- HSPA5 (heat shock protein family A (Hsp70) member 5)
- AKAP12 (A-kinase anchoring protein 12)
- TPT1 (tumor protein, translationally-controlled 1)
- TMSB10 (thymosin beta 10)
- PHACTR1 (phosphatase and actin regulator 1)
- RPS6 (ribosomal protein S6)
- LSAMP (limbic system associated membrane protein)
- ADAMTS6 (ADAM metallopeptidase with thrombospondin type 1 motif 6)
- PTMA (prothymosin alpha)
- EFNA5 (ephrin A5)
- EXT1 (exostosin glycosyltransferase 1)
- NAP1L1 (nucleosome assembly protein 1 like 1)
- SLC8A1 (solute carrier family 8 member A1)
- CXCL8 (C-X-C motif chemokine ligand 8)
- PGK1 (phosphoglycerate kinase 1)
- RPL23 (ribosomal protein L23)
- EIF1 (eukaryotic translation initiation factor 1)
- RPL37A (ribosomal protein L37a)
- RPLP1 (ribosomal protein lateral stalk subunit P1)
- KDM3A (lysine demethylase 3A)
- CDH13 (cadherin 13)
- RPL12 (ribosomal protein L12)
- RPL35A (ribosomal protein L35a)
- CALM1 (calmodulin 1)
- RPS8 (ribosomal protein S8)
- RPS24 (ribosomal protein S24)
- ACTG1 (actin gamma 1)
- CAVIN1 (caveolae associated protein 1)
- PLOD2 (procollagen-lysine,2-oxoglutarate 5-dioxygenase 2)
- WSB1 (WD repeat and SOCS box containing 1)
- C2CD2 (C2 calcium dependent domain containing 2)
- CANX (calnexin)
- MMP12 (matrix metallopeptidase 12)
- AHNAK (AHNAK nucleoprotein)
- RAB1A (RAB1A, member RAS oncogene family)
- IGF2BP2 (insulin like growth factor 2 mRNA binding protein 2)
- ERRFI1 (ERBB receptor feedback inhibitor 1)
- RPS19 (ribosomal protein S19)
- APBB2 (amyloid beta precursor protein binding family B member 2)
- ELL2 (elongation factor for RNA polymerase II 2)
- RPS13 (ribosomal protein S13)
- RPL34 (ribosomal protein L34)
- SRGAP1 (SLIT-ROBO Rho GTPase activating protein 1)
- PTK2 (protein tyrosine kinase 2)
- RPL31 (ribosomal protein L31)
- RPL26 (ribosomal protein L26)
- RPL38 (ribosomal protein L38)
- ABL2 (ABL proto-oncogene 2, non-receptor tyrosine kinase)
- FGFR1 (fibroblast growth factor receptor 1)
- LMAN1 (lectin, mannose binding 1)
- BIRC6 (baculoviral IAP repeat containing 6)
- ANXA2 (annexin A2)
- TM4SF1 (transmembrane 4 L six family member 1)
- MAPKAP1 (MAPK associated protein 1)
- DSCAM (DS cell adhesion molecule)
- CSTB (cystatin B)
- ENKUR (enkurin, TRPC channel interacting protein)
- GNAS (GNAS complex locus)
- KIAA1217 (KIAA1217)
- GOLGA4 (golgin A4)
- CNOT2 (CCR4-NOT transcription complex subunit 2)
- SIPA1L3 (signal induced proliferation associated 1 like 3)
- P4HB (prolyl 4-hydroxylase subunit beta)
- ARPC2 (actin related protein 2/3 complex subunit 2)
- SAMD3 (sterile alpha motif domain containing 3)
- LIMS1 (LIM zinc finger domain containing 1)
- WDR45B (WD repeat domain 45B)
- RBMS3 (RNA binding motif single stranded interacting protein 3)
- RPS3 (ribosomal protein S3)
- ZNF804A (zinc finger protein 804A)
- TAS2R14 (taste 2 receptor member 14)
- CFAP251 (cilia and flagella associated protein 251)
- RPL11 (ribosomal protein L11)
- RAB3GAP1 (RAB3 GTPase activating protein catalytic subunit 1)
- MACF1 (microtubule actin crosslinking factor 1)
- BZW1 (basic leucine zipper and W2 domains 1)
- PBX3 (PBX homeobox 3)
- TPM4 (tropomyosin 4)
- RPL13A (ribosomal protein L13a)
- RPLP2 (ribosomal protein lateral stalk subunit P2)
- SSR3 (signal sequence receptor subunit 3)
- RPS25 (ribosomal protein S25)
- CALU (calumenin)
- SPAG9 (sperm associated antigen 9)
- RPL19 (ribosomal protein L19)
- RABGEF1 (RAB guanine nucleotide exchange factor 1)
- PPFIA1 (PPFI scaffold protein A1)
- KMT2C (lysine methyltransferase 2C)
- RPL5 (ribosomal protein L5)
- RPS27A (ribosomal protein S27a)
- FN1 (fibronectin 1)
- VDAC1 (voltage dependent anion channel 1)
- PRKCE (protein kinase C epsilon)
- NIPBL (NIPBL cohesin loading factor)
- SEPTIN7 (septin 7)
- RAD21 (RAD21 cohesin complex component)
- MXI1 (MAX interactor 1, dimerization protein)
